GSE196117 6 V 8 CLARITHROMYCIN HUMAN
Homo sapiens, Enrichr library RummaGEO DrugPerturbations 2025

Study: GSE196117
Set type: genes differentially expressed after treatment with a drug or compound
Resource: https://rummageo.com/

Up-regulated or higher (933):
CAB39, ACSL1, KNL1, MAPK14, VPS8, ZNF638, DCPS, ROCK1, TENT2, TWF1, ASTN2, ZBED6, N4BP2L2, GALNT15, ARB2A, ETS2, GCH1, SGMS2, CYBRD1, XRN1, CMTM6, PTPN11, FGD4, CSNK1A1L, RLIM,
SLC25A40, MED23, ITGA7, PAFAH1B2, VAPA, AP3S2, USP8, TINAGL1, FKBP9, EPC2, MAP3K5, SLC2A3, IFNGR1, ST7L, OTULINL, CCDC17, POMP, HSPA1B, AKIRIN2, USP33, CHD1, PCNX1, PCMTD1, ARTN, STK17B,
CARD8, RPL17-C18orf32, DLC1, PSMD6, KCNJ2, MEF2A, TPGS1, MANSC1, FBXL5, OR14J1, CNIH4, CARD6, SAMSN1, ZDHHC17, ZNF106, STX7, ACAP2, ERP44, IL27, ATP6V1H, NDUFB3, CMTM4, SPTLC1, TDRD9, PAG1,
IRAK4, CCNL1, SRGN, KMT5B, NECAB1, RSBN1, RCOR1, MTMR10, ATP11A, GLRX, SLC12A6, CFLAR, SUMO4, HOMER2, FNDC3A, CC2D2B, ANKRD55, GTF2A1, VPS29, MARCHF5, BNIP2, SLC9D1, IER3, SDCCAG8, CUL3,
MPP7, NDUFAF1, FAR2, TLR8, RRAGC, ERBIN, YTHDF3, SELENOT, GMFG, COPB1, FCER1G, STXBP5, RAB31, EXT1, IRAK3, RBM47, JAK3, KIF5B, TAC4, BORCS8, PPP4R2, NOS1AP, HPR, RB1CC1, NIPBL,
OR2C3, SAPCD2, TMEM260, GOLM2, ERI1, SLC38A1, MMP28, TOPBP1, CD164, SLC66A2, SNX13, FAM89A, HSDL2, MYD88, UPF2, MARCHF6, AGTRAP, CORO2A, CCPG1, SLC22A14, UBE2W, RASA2, VANGL2, RMI1, SESTD1,
GADD45B, APBB2, DMXL1, OMG, SCN9A, GSTO2, MTARC1, SHOC1, ZNF148, TANK, VCAN, GPR141, DPP8, GNAI3, OLAH, FEM1C, CST7, KLHL8, PHTF1, HPSE, OR56A1, STOM, GBP2, SRPK1, ARL5B,
MKNK1, ABHD13, PSTPIP2, LRRC75B, NGF, PPEF1, PRUNE2, COL8A1, UBE2D1, HMGB2, IGSF6, RBMS1, PGM1, ANKRD34B, MAFG, SCYL2, ZNF516, NRAS, SAMD8, HAT1, DHRS9, ATP9A, DENND10, ST3GAL4, ARID4B,
HSD17B2, TSPAN2, KLF7, SNX27, TRIQK, SLC15A2, GPR37L1, UEVLD, GRB10, OR4K17, LIN7A, VPS9D1, PTBP2, METTL9, ZNF608, MRPL33, SHISA2, DDX59, ACTR2, PRKAA1, PIGB, CCT6B, KDM6A, GK, HEBP2,
HTN3, PRDM5, SLMAP, MAPK10, RAB33B, ZNF319, NRN1, ACSL3, CSGALNACT2, CHMP5, RAB20, PIK3AP1, MYLK3, ZNF281, SLC26A8, UPP1, TIMP2, ABITRAM, OR2M3, NQO2, SEPTIN14, UBXN7, CPSF2, FNDC3B, HRH2,
RNF145, ATF6, TK2, CAPN3, PICALM, MOB1A, SPOPL, PPP2R3C, EEIG2, MAGIX, TMEM70, ZFTA, NSUN7, CNRIP1, NOPCHAP1, IL17RA, SLC12A9, SPRY3, MYT1, SNX10, PLXDC2, P2RY13, GPCPD1, MAP2K6, FCGR1A,
CFAP73, TBC1D23, IL4R, KAZN, ATP6V0E1, ZSWIM6, IFRD1, MS4A6A, CLEC12B, SNTB2, ZNF445, TSPAN12, CGGBP1, LRRK2, PHF21A, TMEM65, BCL2A1, OPLAH, CAMKK2, YME1L1, PECR, NTSR1, DICER1, TGFA, SYNGAP1,
TMEM185B, DOCK11, CLEC1B, ATP5MJ, UBE2C, KANSL1L, TSHZ3, STX11, PPARG, CUX1, SLC44A1, XIAP, FYB1, PAPLN, NUP58, FAM135B, LIPK, PLSCR1, NT5C2, ZMPSTE24, SBF2, GOLGA7, MTMR6, RAD54L, SNX6,
MAP3K2, PIK3CB, IFNAR1, KYNU, PTPRC, GBE1, ZFAND5, ANXA3, RNF138, CLN5, TXNDC9, KIF24, NAMPT, PTK2B, FHIP1B, NFASC, MINDY2, BCAT1, PCDHB11, RAB5IF, ADAM9, KLHL15, ELMOD2, RAB8B, PPP1R3B,
GPR160, DDX3X, SFT2D1, GASK1A, INSIG2, BAZ1A, LURAP1, NFAT5, JAK2, TCAIM, HIPK3, MOSPD2, BROX, ARL8B, PGM2, POU5F2, SLF1, TOX4, GK3, ACSL4, LILRA6, TMEM131, NLRC4, VCPKMT, EFR3A,
SAMTOR, CEMIP2, OR14L1, WSB1, FAM228B, IQCM, ANO10, INTS6, HACD4, EML6, RPS6KA3, IL10RB, FANCL, SYCP2, SLFN12, ACSS3, KDM7A, ARID5A, PHF20L1, REL, ACTR3, SLC22A4, KCNE1, SUMO1, ZNF254,
SP3, ZNF518A, DCAF4L1, KBTBD2, PIK3CA, FSTL4, HSPE1-MOB4, FABP4, ETNPPL, SLC7A8, SELL, TLR4, LPCAT2, RNFT1, PRKCSH, KIAA0232, MARCHF7, LOXL1, ROBO1, GALNT3, LHFPL5, C22orf42, MAB21L3, RAB27A, CUL4B,
CKLF, NAA50, RABGEF1, CGAS, RAD23B, ST6GALNAC3, IL18R1, RAB3GAP1, SYNE1, KIDINS220, AGFG1, OSBPL9, CSRP2, MYBPC3, PTAR1, EDEM3, OPRM1, CLEC4E, ARL11, LY6G6C, SPAST, ADAM17, SPTLC3, PEX11G, SBNO1,
NBEAL2, GPR42, EXOC1, SLC38A2, ARPC3, MCMBP, SLC36A1, RIC1, STK16, ANTXR2, UBR5, TAOK1, MYO10, TLK1, GCLM, STAG2, KCNRG, CREB5, USP32, PXK, DNAJC13, SPG11, ASAH1, PTPRJ, USP3,
SERPINA10, GTPBP2, STRN3, MTMR3, SLC8A1, SULT1B1, SLC35F5, IL1R1, AZIN2, TMC1, KCNH7, TNFSF10, DYNLT1, CEACAM1, TAF9B, YPEL5, BCL6, SLC16A3, HOOK3, PDS5B, STX16, CYP26C1, SIPA1L2, SIRPA, RB1,
OR2V2, TMEM60, BTBD10, JKAMP, NCOA3, GNG5, ATP6V1C1, GTPBP1, NXPE3, APLP2, ITGAM, SLC49A4, SLCO4C1, RO60, IL18RAP, SLC22A15, ZNF425, BCL11B, SCD5, BLTP3B, CSGALNACT1, TM9SF2, TRPM2, OOSP1, CHD7,
CMYA5, VNN1, S100A9, HERC4, TBK1, CLASP1, CC2D2A, C9orf72, NAIP, HAUS4, FCGR2A, DNAH14, TXN2, PCMT1, MCTP2, ZNF438, CHPT1, RALGAPA2, EXOSC4, PHKA2, DOC2B, LAMP2, PGAP1, CYB5R4, CHIC2,
NTRK3, TEX11, KMT5A, IGF1R, MCTP1, S100A12, PAQR6, LRPAP1, STK24, IRF2BPL, BLOC1S2, RAB43, RAB3GAP2, FGFR1OP2, SCUBE2, SP100, CCNG2, TAS2R40, PPP1R12A, RCHY1, MBOAT1, SLC40A1, MED12L, ATP11B, PTGFR,
COL4A2, ADAM10, DACH1, LACTB, CARD14, FNIP1, B4GALT5, CAPNS2, USP50, ABCA9, TRIP12, ARMC8, SSH1, GCA, DECR1, XRCC4, SOCS3, CLIP1, SPATA46, CPE, TMEM170B, UGGT2, ZNF292, PROC, MAML3,
SMARCD3, UBE2J1, TNFSF13B, ARFGEF1, EMILIN2, LAMB1, ZFC3H1, NR3C1, SAP30, ARL6IP6, SLC35A5, APOBEC3A_B, CYSTM1, C21orf91, EVI2A, ROCK2, ZFAND6, RBPJ, TOR1AIP1, CLMP, EBLN2, TMEM33, LTA4H, CHIT1, SERPINB1,
PIAS2, TNPO1, PRL, CLTC, RAB18, FES, DSC3, MIPOL1, TMEM59, RSPO3, CELF3, MBOAT2, UBA3, LGALS8, UNC5A, GNAQ, PRCP, SWT1, CSAD, RRAGD, TRIM25, COL9A1, FAM194C, RTN3, SCAF11,
FBXO38, FHIP2A, KYAT3, SCFD1, SHOX2, C1GALT1C1, GYG1, STAU2, CCDC186, CD58, PELO, CAPZA1, PIAS1, SYCP3, SPTLC2, SKIL, NABP1, PLBD1, KIF1B, NT5C3A, SLC26A6, SLCO3A1, ARHGAP19, NPL, ITPR2,
CPEB2, SPPL2A, AP3B1, MSL3, CD53, ZEB2, OSBPL11, VPS13B, CTBS, ESCO2, TUBGCP3, HNRNPLL, OR2T12, CLIC1, TLR1, RTN4, CYP1B1, CR1, OR56A4, SERINC3, TMEM167A, JAG1, PNPLA3, MCEMP1, LSMEM1,
XRCC5, RAB1A, TRIM13, QTMAN, MICU2, DNAH17, NRDC, USP9X, GNG10, NKAIN3, COLEC11, NMI, ASAP1, ERGIC2, CNEP1R1, DRAM1, DMXL2, ROPN1L, HAPSTR1, CRISPLD2, OPRL1, ALPK1, MMADHC, CLVS1, MSRB3,
SIGLEC9, NOTCH2NLB, SERAC1, ST8SIA4, FPGT, DSE, EMB, TMOD3, RD3L, STEAP4, GNB4, NOXRED1, RHOT1, GNAT2, NUDT19, EXOC6, APH1B, CERT1, MFF, STXBP3, TRAPPC8, SLC11A1, OR10K1, STK38L, TGFBR1,
HDAC4, PXYLP1, ITGB3BP, RAB10, PPP1CB, SCN1B, TMLHE, GALNT14, CYRIB, AVL9, MGAM, SERINC1, DNAJC3, ACAA1, CPEB4, SATL1, FAR1, B4GALNT2, ZNF267, ZFYVE16, CDC50A, TBC1D8, TMEM131L, ENTPD1, UGCG,
CEP295NL, KCNE4, CDKN3, MLKL, IL1R2, CD55, VCPIP1, OLFML3, SOS2, NCSTN, FRK, CAPN13, MTHFD2, BAZ2B, CAPZA2, RNF175, CSNK1A1, PTPN12, TMEM165, INSL6, SLC25A37, ARPC5, ADAM32, FAM151B, PTEN,
DPH3, SH3GLB1, ZBED11, ABHD12B, TRAF6, DNAJC5, PHIP, APBB3, DNA2, KIAA0825, APAF1, SPATA1, B3GNT2, EVI2B, MXD3, HSPBAP1, ADM, KLHL2, TET2, SLC17A5, ZDHHC20, ABCA13, FLOT1, UBXN2B, DPYD,
TAAR9, IFTAP, TLR2, CHUK, RIMOC1, ZNF486, MINDY4B, TP53BP2, MINDY3, SLC37A3, SLC22A13, ACER3, TLR5, ARLN, LPGAT1, CPEB3, F5, GNS, TNFAIP6, DDAH2, NFKBIZ, EIF4G3, PBK, ASPH, STAM2,
TM6SF1, USP15, RNF13, HTR2B, RUNX1, AFTPH, ANKRD50, PTPRE, LY96, USB1, TMEM50A, MFAP3, CCDC158, AKTIP, SKAP2, PJA2, STS, TMBIM4, ZFX, TPST1, WDFY3, FASTKD3, LAMTOR3, UGP2, DCBLD2,
SALL4, IL6ST, LYST, FAM177A1, HHEX, DCP2, PFKFB3, LMNB1, TCN1, MIER1, LTN1, FBXL3, SPIDR, TAB3, SLC9A8, ARPC2, DIPK2B, SORL1, BLTP1, CLPS, MYL12A, SDCBP, CAMK2A, ATF7, ZNF407,
CLEC4D, PPP1R3D, SHOC2, CDC42EP3, CEP170, VNN2, INTS8, NFE2L2, WASHC4, VAV3, HIF1A, TOR1AIP2, MILR1, PTP4A1, SHROOM2, TLR6, TMED8, S100A8, ADAMTS2, MAP3K20, ASB7, FBXO11, ITPRID1, POC1B-GALNT4, OR5AS1,
COL6A3, IFNGR2, DDIAS, RNF141, FKBP5, UBE2D3, GIT2, NEIL3
